ACE
Homo sapiens, Harmonizome dataset CM4AI KOLF21J CRISPRi Gene Perturbation Atlas

angiotensin I converting enzyme. This gene encodes an enzyme involved in catalyzing the conversion of angiotensin I into a physiologically active peptide angiotensin II. Angiotensin II is a potent vasopressor and aldosterone-stimulating peptide that controls blood pressure and fluid-electrolyte balance. This enzyme plays a key role in the renin-angiotensin system. Many studies have associated the presence or absence of a 287 bp Alu repeat element in this gene with the levels of circulating enzyme or cardiovascular pathophysiologies. Multiple alternatively spliced transcript variants encoding different isoforms have been identified, and two most abundant spliced variants encode the somatic form and the testicular form, respectively, that are equally active. [provided by RefSeq, May 2010] (NCBI Entrez Gene Database, 1636)

Set type: gene perturbation
Association: gene-gene perturbation associations by differential expression of gene A following perturbation of gene B
Measurement: gene expression by RNA-seq

Increased expression (239):
SACK1A, HES4, PNMA5, AZGP1, AFM, SLC25A41, NME5, CSTL1, TUBB8, OPRL1, DGAT2L6, SLC35G6, PCDHB7, SLC26A9, ROBO4, ENTHD1, CD1C, IL22RA1, PLIN1, RSPH6A, DNASE1L2, GLUD2, PBOV1, CYP4F12, GLRA3,
SLC22A7, PCDHGA11, CYP4B1, HRC, EBI3, RASGRF1, RHOJ, SPINT4, ICAM5, RXRG, MPP4, HMX3, MAGED4, TMEM89, RIMBP3C, MUC22, HBB, CRYGB, WNT3A, ATOH1, BMP5, ASCL5, UCN, LOC114841035, STX17,
TAF9B, ACSL5, SRPK3, TSPAN8, SOAT2, GPR83, OR10AG1, PABPC1L2A, OR2T8, DUSP8, TRPC7, ZC3H11C, LY6S, EZHIP, TMEM275, SQOR, NECTIN4, UNC93A, AANAT, GPR33, PGA5, RBM46, S100B, ZNF582, NDRG1,
XPNPEP2, HLF, HRH1, ENPP6, CD6, LY86, HTR6, KLHL35, HBA2, CPED1, ZAN, THPO, PANX3, SNX21, DEFB1, TFPI, RHOXF2, OR9H1, CD300LG, PARP3, CHRDL2, SUPT20HL1, GOLGA6A, ADAM7, C10orf71,
F2RL3, NIPAL4, ALDH3B2, GABRR1, ENTPD8, ERICH6B, CAMK2B, LCN9, LCT, ZNF541, CLDN34, KLHL6, RETNLB, ANKRD63, CDHR5, HGH1, C2CD4D, PCDHGA3, IGIP, LMAN1L, PLA2G2A, C22orf31, SYT5, GOLGA8H, RAD9B,
CFB, RIBC1, CD27, LYZ, VWA7, DHH, C8orf89, KLK12, UTS2R, UTS2B, ZGLP1, NT5DC4, ITGAM, BRDT, ZPLD1, ZNF471, PMP2, ACSM1, PRR15L, CHRM1, GBX1, SLC28A1, GP1BB, RTN4RL1, PCDHGB1,
DUOXA1, LANCL3, TGM4, FNDC9, THEM5, TFAP2A, APOL5, ARMC7, ZNF524, BEST1, RPS17, MARS1, CGRRF1, DENND2D, CHD9NB, EIF4EBP1, TRIB3, MAF1, RPS8, MCTS1, HK1, UIMC1, DMPK, XRCC3, RTL8C,
GIP, SLC25A30, PRKAR1B, LRRN3, EFCAB12, STAP1, CDRT4, CBX6, TRPC4AP, PLEKHG1, CNIH2, PEX6, PFDN5, KLHL18, RPS9, ZNF534, NOS2, PLEKHN1, TIGD6, GDPD5, GPHA2, RPL18A, TACC1, TMEM39A, CYB5B,
SLC25A40, MAP7D1, ZSCAN29, CFAP69, NUP85, MOCS2, MSANTD7, YPEL3, TELO2, RPS5, ERAL1, DENND3, RPL37, SOCS6, DUSP14, MTCL2, RANBP17, MRPS34, B2M, SUSD5, SDK1, PBRM1, TSPAN31, EYA3, TIMM8A,
MAP3K20, TUBGCP6, BANF1, CLTA, GCHFR, SLC13A4, PCSK7, SHMT1, ATG5, HMGN4, RBM22, TUBA4A, TMEM237, TK1

Decreased expression (106):
- GINS4 (GINS complex subunit 4)
- KCNJ11 (potassium inwardly rectifying channel subfamily J member 11)
- FAM43A (family with sequence similarity 43 member A)
- RHOU (ras homolog family member U)
- TGFB2 (transforming growth factor beta 2)
- NOP16 (NOP16 nucleolar protein)
- MSR1 (macrophage scavenger receptor 1)
- CNBD1 (cyclic nucleotide binding domain containing 1)
- INHBE (inhibin subunit beta E)
- CRYGS (crystallin gamma S)
- C20orf203 (chromosome 20 open reading frame 203)
- NCSTN (nicastrin)
- TLE6 (TLE family member 6, subcortical maternal complex member)
- GRHL3 (grainyhead like transcription factor 3)
- ITGB1BP2 (integrin subunit beta 1 binding protein 2)
- ADAMTS9 (ADAM metallopeptidase with thrombospondin type 1 motif 9)
- SPINK1 (serine peptidase inhibitor Kazal type 1)
- VSX1 (visual system homeobox 1)
- NFAM1 (NFAT activating protein with ITAM motif 1)
- FCRL5 (Fc receptor like 5)
- RNASEL (ribonuclease L)
- ZNF324B (zinc finger protein 324B)
- SHD (Src homology 2 domain containing transforming protein D)
- HMGCLL1 (3-hydroxy-3-methylglutaryl-CoA lyase like 1)
- BMX (BMX non-receptor tyrosine kinase)
- MCHR1 (melanin concentrating hormone receptor 1)
- HAL (histidine ammonia-lyase)
- RBM44 (RNA binding motif protein 44)
- KLK14 (kallikrein related peptidase 14)
- MYOT (myotilin)
- DRD4 (dopamine receptor D4)
- FAM209A (family with sequence similarity 209 member A)
- FSTL3 (follistatin like 3)
- AKR1D1 (aldo-keto reductase family 1 member D1)
- SLC6A13 (solute carrier family 6 member 13)
- PIH1D2 (PIH1 domain containing 2)
- TUBA8 (tubulin alpha 8)
- CLC (Charcot-Leyden crystal galectin)
- PHOX2A (paired like homeobox 2A)
- SAPCD1 (suppressor APC domain containing 1)
- ZNF182 (zinc finger protein 182)
- VENTX (VENT homeobox)
- TMEM50B (transmembrane protein 50B)
- ZNF550 (zinc finger protein 550)
- TRAFD1 (TRAF-type zinc finger domain containing 1)
- C2orf92 (chromosome 2 open reading frame 92)
- TXNRD2 (thioredoxin reductase 2)
- SPOCK1 (SPARC (osteonectin), cwcv and kazal like domains proteoglycan 1)
- ATAD3C (ATPase family AAA domain containing 3C)
- GPHRB (golgi pH regulator B)
- IFFO1 (intermediate filament family orphan 1)
- IGF1 (insulin like growth factor 1)
- ZNF487 (zinc finger protein 487)
- CREB1 (cAMP responsive element binding protein 1)
- VIL1 (villin 1)
- MKX (mohawk homeobox)
- ZNF713 (zinc finger protein 713)
- CKAP4 (cytoskeleton associated protein 4)
- PPP1R17 (protein phosphatase 1 regulatory subunit 17)
- GMIP (GEM interacting protein)
- ANGPTL1 (angiopoietin like 1)
- KIF16B (kinesin family member 16B)
- TMF1 (TATA element modulatory factor 1)
- SARM1 (sterile alpha and TIR motif containing 1)
- ZFAT (zinc finger and AT-hook domain containing)
- TMTC4 (transmembrane O-mannosyltransferase targeting cadherins 4)
- TMEM168 (transmembrane protein 168)
- SEC61G (SEC61 translocon subunit gamma)
- TXNRD3 (thioredoxin reductase 3)
- C1S (complement C1s)
- PPP1R9B (protein phosphatase 1 regulatory subunit 9B)
- GRIK3 (glutamate ionotropic receptor kainate type subunit 3)
- MED10 (mediator complex subunit 10)
- SPRY2 (sprouty RTK signaling antagonist 2)
- DMC1 (DNA meiotic recombinase 1)
- BICDL1 (BICD family like cargo adaptor 1)
- ZNF221 (zinc finger protein 221)
- CEP70 (centrosomal protein 70)
- KALRN (kalirin RhoGEF kinase)
- FHIP2B (FHF complex subunit HOOK interacting protein 2B)
- RTKN (rhotekin)
- COA5 (cytochrome c oxidase assembly factor 5)
- CCNL2 (cyclin L2)
- SMOC2 (SPARC related modular calcium binding 2)
- DUS1L (dihydrouridine synthase 1 like)
- NCAN (neurocan)
- NME8 (NME/NM23 family member 8)
- OLFM3 (olfactomedin 3)
- MOGAT1 (monoacylglycerol O-acyltransferase 1)
- SYAP1 (synapse associated protein 1)
- TGDS (TDP-glucose 4,6-dehydratase)
- VPS33B (VPS33B late endosome and lysosome associated)
- OCLN (occludin)
- HDHD2 (haloacid dehalogenase like hydrolase domain containing 2)
- INSIG2 (insulin induced gene 2)
- BTN3A2 (butyrophilin subfamily 3 member A2)
- C6orf120 (chromosome 6 open reading frame 120)
- ATP7A (ATPase copper transporting alpha)
- ATG4C (autophagy related 4C cysteine peptidase)
- GZF1 (GDNF inducible zinc finger protein 1)
- KIRREL1 (kirre like nephrin family adhesion molecule 1)
- ZGPAT (zinc finger CCCH-type and G-patch domain containing)
- TMEM150A (transmembrane protein 150A)
- ZNF552 (zinc finger protein 552)
- RANGRF (RAN guanine nucleotide release factor)
- ABI2 (abl interactor 2)
